# AZD-8055_AN3 CA

Organism: Homo sapiens
Source: Harmonizome dataset Tahoe Therapeutics Tahoe 100M Perturbation Atlas
Set type: drug perturbation
Association: gene-drug perturbation associations by differential expression of gene following drug perturbation
Measurement: gene expression by RNA-seq

AZD-8055 perturbation in AN3 CA cell line (Tahoe Therapeutics)

Increased expression (100):
VIM, HSP90AB1, GAPDH, TRIO, NPM1, RPS2, HNRNPA1, TSHZ2, RPS6, VEGFA, BNIP3, CRIM1, PABPC1, EEF1A1, EEF2, LDHA, ENO1, IPO7, RPS8, MYOF, MGP, EIF4G2, HMGA1, EIF3A, RPL3,
ACTG1, HMGA2, RPS12, P4HA1, IER3, RPS23, ITGB1, SFTPA2, PTMA, FNIP1, SAMD4A, POTEF, RPL37A, CANX, UTRN, RACK1, RPLP0, SET, HSPA8, RPS13, ZFP36L1, CDK6, RPL5, IGF2BP2, ADM,
RPLP1, RPL26, RPL11, UBC, RPS3, SOX4, YWHAZ, ATP11A, SLC2A3, THBS1, CTNNA1, SPAG9, PRKDC, RPS25, YWHAE, RPS14, RPL12, RPLP2, RPS19, SERBP1, RPL34, CLTC, TMSB4X, MIB1, GOLGA4,
DSTN, IGF2, AFF4, RPS4X, FOXC1, PRRC2C, PCBP2, GBE1, RPS20, DNAJC5, EIF1, RPS18, NFAT5, PKM, SF3B2, FER, RPL15, ANO6, HSP90AA1, SQSTM1, CSNK1A1, RPL31, RPL7, MXI1, CKAP5

Decreased expression (100):
- MEOX2 (mesenchyme homeobox 2)
- PDE4D (phosphodiesterase 4D)
- TPK1 (thiamin pyrophosphokinase 1)
- PRKG1 (protein kinase cGMP-dependent 1)
- NFIA (nuclear factor I A)
- MEST (mesoderm specific transcript)
- PEG10 (paternally expressed 10)
- MARCHF6 (membrane associated ring-CH-type finger 6)
- ZEB1 (zinc finger E-box binding homeobox 1)
- MIS18BP1 (MIS18 binding protein 1)
- GULP1 (GULP PTB domain containing engulfment adaptor 1)
- SMC4 (structural maintenance of chromosomes 4)
- SSBP2 (single stranded DNA binding protein 2)
- KLHDC10 (kelch domain containing 10)
- FBXO11 (F-box protein 11)
- LCORL (ligand dependent nuclear receptor corepressor like)
- FBXL7 (F-box and leucine rich repeat protein 7)
- MTUS1 (microtubule associated scaffold protein 1)
- ZMYND8 (zinc finger MYND-type containing 8)
- U2SURP (U2 snRNP associated SURP domain containing)
- RHEB (Ras homolog, mTORC1 binding)
- ARB2A (ARB2 cotranscriptional regulator A)
- SRPK2 (SRSF protein kinase 2)
- MSI2 (musashi RNA binding protein 2)
- CENPE (centromere protein E)
- QKI (QKI, KH domain containing RNA binding)
- GNG2 (G protein subunit gamma 2)
- PUM2 (pumilio RNA binding family member 2)
- RFC3 (replication factor C subunit 3)
- SEPTIN11 (septin 11)
- FUT8 (fucosyltransferase 8)
- TET1 (tet methylcytosine dioxygenase 1)
- SCLT1 (sodium channel and clathrin linker 1)
- ECT2 (epithelial cell transforming 2)
- TET2 (tet methylcytosine dioxygenase 2)
- BUB1B (BUB1 mitotic checkpoint serine/threonine kinase B)
- GPC6 (glypican 6)
- PRIM2 (DNA primase subunit 2)
- FGFR1 (fibroblast growth factor receptor 1)
- CPNE8 (copine 8)
- PDS5B (PDS5 cohesin associated factor B)
- TANC1 (tetratricopeptide repeat, ankyrin repeat and coiled-coil containing 1)
- IMMP2L (inner mitochondrial membrane peptidase subunit 2)
- KIF11 (kinesin family member 11)
- NFATC3 (nuclear factor of activated T cells 3)
- RFX7 (regulatory factor X7)
- AK1 (adenylate kinase 1)
- R3HDM2 (R3H domain containing 2)
- NHSL1 (NHS like 1)
- TTC28 (tetratricopeptide repeat domain 28)
- TNKS (tankyrase)
- TEAD1 (TEA domain transcription factor 1)
- LUC7L2 (LUC7 like 2, pre-mRNA splicing factor)
- HSPA5 (heat shock protein family A (Hsp70) member 5)
- ATP6V0E1 (ATPase H+ transporting V0 subunit e1)
- PPIP5K2 (diphosphoinositol pentakisphosphate kinase 2)
- FCHSD2 (FCH and double SH3 domains 2)
- CDCA2 (cell division cycle associated 2)
- PRKCE (protein kinase C epsilon)
- MMS22L (MMS22 like, DNA repair protein)
- EPB41L2 (erythrocyte membrane protein band 4.1 like 2)
- MBD5 (methyl-CpG binding domain protein 5)
- ZNF292 (zinc finger protein 292)
- PHF14 (PHD finger protein 14)
- ARL15 (ARF like GTPase 15)
- SENP6 (SUMO specific peptidase 6)
- NPR2 (natriuretic peptide receptor 2)
- TRIM9 (tripartite motif containing 9)
- TAS2R14 (taste 2 receptor member 14)
- GPCPD1 (glycerophosphocholine phosphodiesterase 1)
- RNF145 (ring finger protein 145)
- TFRC (transferrin receptor)
- SPRED2 (sprouty related EVH1 domain containing 2)
- GCC2 (GRIP and coiled-coil domain containing 2)
- UBR3 (ubiquitin protein ligase E3 component n-recognin 3)
- TP53 (tumor protein p53)
- DEPDC1B (DEP domain containing 1B)
- PDGFC (platelet derived growth factor C)
- NBEA (neurobeachin)
- PAXBP1 (PAX3 and PAX7 binding protein 1)
- DLG1 (discs large MAGUK scaffold protein 1)
- MAPK8 (mitogen-activated protein kinase 8)
- FGFR2 (fibroblast growth factor receptor 2)
- FHIP2A (FHF complex subunit HOOK interacting protein 2A)
- COTL1 (coactosin like F-actin binding protein 1)
- RBM39 (RNA binding motif protein 39)
- BTAF1 (B-TFIID TATA-box binding protein associated factor 1)
- HACE1 (HECT domain and ankyrin repeat containing E3 ubiquitin protein ligase 1)
- ZC3H13 (zinc finger CCCH-type containing 13)
- PPP2CA (protein phosphatase 2 catalytic subunit alpha)
- BRAF (B-Raf proto-oncogene, serine/threonine kinase)
- CD46 (CD46 molecule)
- CENPP (centromere protein P)
- KIF20B (kinesin family member 20B)
- TMPO (thymopoietin)
- EGFR (epidermal growth factor receptor)
- RAB6A (RAB6A, member RAS oncogene family)
- TPST1 (tyrosylprotein sulfotransferase 1)
- R3HDM1 (R3H domain containing 1)
- SOBP (sine oculis binding protein homolog)
